Organism: Homo sapiens
Source: Harmonizome dataset Carcinogenome Chemical Perturbation Carcinogenicity Signatures
Set type: small molecule perturbation
Association: gene-small molecule perturbation associations by differential expression of gene following small molecule perturbation
Measurement: gene expression by L1000 assay

Increased expression (28):
RPP38 ADRB2 BIRC2 PLS1 LCN2 UBQLN2 PPARG SQOR CSK MLLT11 INPP4B GATA3 RRS1 SSBP2 LOC122526780 SATB1 RNF167 CEBPZ FASTKD5 SPPL2A LRRC42 PGAM4 GPER1 BAD HMGA2
CCNF E2F2 NNT

Decreased expression (64):
GNAS, CHMP4B, IARS2, LDHD, ACAA1, DHRS7, ADI1, RRP12, WASHC4, AZGP1, GRWD1, PRND, GNA11, AASS, FTSJ3, SCN8A, PDHA2, RFC2, NRIP1, PLAAT1, CNNM1, NSD1, BEAN1, RIC3, MYD88,
KLHL4, SLC35F2, KCNF1, ITGB1BP1, BRINP3, TSPAN13, CYP20A1, SLC19A2, HELZ, TEX14, CLN8, PRM2, AIRIM, MNAT1, DAZL, TAF4B, SNTG1, DEFA6, TSSK2, TULP2, SGPP2, KCNIP1, ART3, PRDM5, SPAM1,
SPDEF, NECAB2, FAM131B, CITED1, GABRQ, SOX11, DEFA5, BRDT, FGF14, ID2, CYLC2, VAV1, ZSCAN2, CCT8L2

Gene list: CRCGN011_HEPG2_24H:M02
resorcinol 19.5 um perturbation at 24 h in HEPG2 (Carcinogenome)
